CPC006 DV90 6H-BRD-K28907958-11.1
Homo sapiens, Enrichr library LINCS L1000 Chem Pert

Set type: genes differentially expressed after treatment with a drug or compound
Resource: https://clue.io/

Up-regulated or higher (69):
ASPH, CCHCR1, DNAI2, ATP2C1, CAV2, B3GALT1, CAPN10, ATG9A, P2RY13, BHLHE40, JPT2, INTS3, ARID5B, ATP11A, ARPC2, EMC7, DICER1, NABP1, AQP1, NR1H2, BATF, ARHGAP35, KRT10, ZNF821, TAX1BP1,
HNF4G, MOG, CCDC106, CACYBP, TRIM13, CREB3L1, NR3C1, ERBB3, SH3BP5, ADH5, TRPM3, GPRASP3, FZD3, FBXL12, AP1M2, ATP6V1F, CYLD, CEP76, CACNG4, CEP85, PHKB, BMP8A, LAP3, AGO2, PRKCI,
ANXA2P1, NOTCH1, ATP6V1C1, SYK, CACNG5, HSP90B1, ITGA2, UBQLN2, UTP14A, CD40, AKR1B1, CARMIL1, TANK, NR0B2, CASP6, EN1, TCERG1, CMAS, PHGDH

Down-regulated or lower (53):
- ABCC6 (ATP binding cassette subfamily C member 6)
- ABCC8 (ATP binding cassette subfamily C member 8)
- ACSL1 (acyl-CoA synthetase long chain family member 1)
- ACTB (actin beta)
- ACTL7A (actin like 7A)
- ADRA1A (adrenoceptor alpha 1A)
- AICDA (activation induced cytidine deaminase)
- AOAH (acyloxyacyl hydrolase)
- AP3S2 (adaptor related protein complex 3 subunit sigma 2)
- ARHGEF40 (Rho guanine nucleotide exchange factor 40)
- ARL6IP4 (ARF like GTPase 6 interacting protein 4)
- ASB1 (ankyrin repeat and SOCS box containing 1)
- ATP2A3 (ATPase sarcoplasmic/endoplasmic reticulum Ca2+ transporting 3)
- ATP4B (ATPase H+/K+ transporting subunit beta)
- BBS4 (Bardet-Biedl syndrome 4)
- C2CD2 (C2 calcium dependent domain containing 2)
- CASP3 (caspase 3)
- CCDC170 (coiled-coil domain containing 170)
- CES3 (carboxylesterase 3)
- CLCNKB (chloride voltage-gated channel Kb)
- CLN3 (CLN3 lysosomal/endosomal transmembrane protein, battenin)
- COPB2 (coat protein complex I subunit beta 2)
- CRLF1 (cytokine receptor like factor 1)
- CSK (C-terminal Src kinase)
- CTNND1 (catenin delta 1)
- DAPK3 (death associated protein kinase 3)
- DAXX (death domain associated protein)
- DCAF8 (DDB1 and CUL4 associated factor 8)
- DEGS1 (delta 4-desaturase, sphingolipid 1)
- DTNA (dystrobrevin alpha)
- DUSP3 (dual specificity phosphatase 3)
- EEA1 (early endosome antigen 1)
- ELAC2 (elaC ribonuclease Z 2)
- ELSPBP1 (epididymal sperm binding protein 1)
- FERMT2 (FERM domain containing kindlin 2)
- FLJ11292
- H2BC8 (H2B clustered histone 8)
- HAVCR1 (hepatitis A virus cellular receptor 1)
- HTR2C (5-hydroxytryptamine receptor 2C)
- HTR3A (5-hydroxytryptamine receptor 3A)
- IL16 (interleukin 16)
- KLHL20 (kelch like family member 20)
- LINC01565 (long independently transcribed non-coding RNA 1565)
- LSR (lipolysis stimulated lipoprotein receptor)
- METRN (meteorin, glial cell differentiation regulator)
- MTCL1 (microtubule crosslinking factor 1)
- MTFR1 (mitochondrial fission regulator 1)
- MYL9 (myosin light chain 9)
- NCAPD2 (non-SMC condensin I complex subunit D2)
- NGRN (neugrin, neurite outgrowth associated)
- OR1D2 (olfactory receptor family 1 subfamily D member 2)
- OXCT1 (3-oxoacid CoA-transferase 1)
- STAT5B (signal transducer and activator of transcription 5B)
